# BRD-K64881305_S1452_SKB_24.0_h_10.0_um

Organism: Homo sapiens
Source: Harmonizome dataset LINCS L1000 CMAP Signatures of Differentially Expressed Genes for Small Molecules
Set type: small molecule perturbation
Association: gene-small molecule associations by differential expression of gene following small molecule perturbation
Measurement: gene expression by L1000 assay

Increased expression (50):
NPY1R, IFIT3, 1060P11.3, SCD, PHLDA1, IFIH1, TAP1, CCL5, MX1, IFI44L, IRF9, CDC20, IFI6, NFKBIA, OASL, IFI27, AKR1C3, H2BC12, CPVL, HERC6, HERC5, CXCL3, OAS2, MMP12, ICAM1,
KYNU, IFI35, CLIC3, AKR1B10, KLF4, TM7SF2, INSIG1, LDLR, CCL8, HOXC6, TBX2, IFIT2, ALCAM, BST2, CCL18, MX2, MGP, ACP5, UBE2L6, TLR4, PSMB8, PSMB9, IFITM1, STAT1, FABP5

Decreased expression (20):
GRB7, TPM1, DLD, CP, LOXL1, RGCC, PAICS, NXN, MGLL, MUC16, ZNF395, SNX7, TPM4, CPE, MCM3, RRM2, RANBP1, BTG3, STS, VTCN1
